glioblastoma UMLS CUI-C0017636 human GSE15824 sample 862
Homo sapiens, Enrichr library Disease Perturbations from GEO

Study: GSE15824
Set type: genes differentially expressed in disease samples or models against controls
Resource: http://www.ncbi.nlm.nih.gov/geo/

Up-regulated or higher (315):
A2M, AATF, ABAT, ACTB, ACTG1, ADAR, ADD3, ADGRG1, AGT, AHCYL1, AKR1B1, ALDH2, ALDH9A1, ALDOA, ALDOC, ANKMY2, ANXA2, ANXA5, APEX1, APLNR, APOC1, APOE, AQP4, ARHGEF6, ARPC2,
ATP1A2, ATP5F1A, ATP5F1B, ATP5F1C, ATP5MG, ATP5PB, ATP6V1B2, ATP9A, B2M, BASP1, BBOX1, BBS2, BEX1, C1QB, C3, C6orf62, CALM1, CAP1, CCL3, CCL4, CCND2, CD63, CD81, CD83, CD99,
CDIPT, CDK2AP1, CEBPB, CEBPD, CEBPZ, CH25H, CHCHD2, CHI3L1, CHN1, CISD1, CLTC, CLU, CNRIP1, COL4A1, COPG2IT1, COXFA4, CPE, CRMP1, CSDE1, CSRP2, CST3, CTSB, CWC15, CX3CR1, CYFIP1,
CYFIP2, DBI, DCLK1, DDIT4, DDX1, DDX5, DECR1, DENND5A, DKK3, DNM1, DPY19L3, DTNA, DUSP1, DYNLT1, EEF1A1, EEF1G, EGR1, EGR2, EGR3, EIF1, EIF3E, EIF3H, EIF3I, ENC1, ENDOD1,
ETNPPL, FABP7, FAM107A, FAT1, FKBP5, FN1, FOS, FOSB, FTL, FXYD6, GAPDH, GARS1, GFAP, GGCT, GGTA1P, GJA1, GLO1, GNAS, GNB1, GNG5, GOT2, GPNMB, GPR34, GPX1, GYG1,
H3-3B, H4C3, HACD3, HADHB, HEXB, HEY1, HIF1A, HLA-A, HLA-B, HLA-C, HLA-DRB1, HLA-E, HMGB2, HMGN1, HMGN2, HNRNPA1P10, HSP90B1, HTRA1, ID4, IER2, IER3, IFI44L, IFIT1, IFITM2, IFITM3,
IGFBP7, IL1B, IMPA1, IRS2, ITM2C, JUN, KARS1, KCTD12, KHDRBS3, LAP3, LAPTM4A, LAPTM5, LDHA, LDHB, LGALS1, LGALS3, LOC100507328, LOC100509683, LPL, LRRC8A, LTF, MAFB, MAGED1, MAP2, MAT2A,
MDH1, MFSD1, MIR22HG, MIR9-1HG, MIR9-2HG, MLLT11, MMADHC, MOAP1, MRPS24, MT1X, MT2A, MT3, MYBPC1, NACA, NBPF10, NCAN, NCOA4, NDUFA12, NDUFA8, NDUFAB1, NDUFS5, NDUFS6, NELL2, NLRP1, NNMT,
NOTCH2NLA, NPM1, NPTX1, NTRK2, NUP107, OAZ1, ODC1, OPCML, PABPC1, PABPC3, PAM, PDK4, PFN2, PGAM1, PIK3R1, PITPNB, PMP2, PNMA1, PNMA8A, PON2, PPIA, PPIB, PRDX1, PRDX6, PSAP,
PSMA1, PSMA4, PSMA6, PSMB4, PSMC1, PSMD14, PSMG2, PTDSS1, PTN, PTPRZ1, PTTG1IP, RAB13, RAB31, RAC1, RAN, RASD1, RBBP7, RHOU, RPL12, RPL13A, RPL14, RPL15, RPL17, RPL3, RPL32,
RPL4, RPL41, RPL6, RPL9, RPLP0, RPLP0P6, RPN2, RPS11, RPS2, RPS20, RPS21, RPS3A, RTL8C, RTRAF, SCP2, SCRG1, SDCBP, SEC11A, SEC61G, SERPINA3, SERPINI1, SF3B1, SGK1, SKP1, SLC1A3,
SLC25A3, SLC25A5, SLC25A6, SLIRP, SNN, SNURF, SOD1, SPARC, SPARCL1, SPCS2P4, SPOCK1, SPP1, SRI, SRSF7, STOM, SYBU, TALDO1, TMA7, TMBIM4, TMSB10, TMT1A, TOB1, TPD52L1, TSPAN7, TUBA1B,
TUBA1C, TXNIP, UBC, UBL5, UBXN4, UQCRFS1, USO1, USP11, VCAM1, VIM, VSIG4, YBX1, YTHDF1, YWHAB, ZDHHC11

Down-regulated or lower (285):
TUBA1A, DCK, RPS18, SECISBP2L, SEC14L5, ITM2B, PLLP, AIF1L, CERS2, FAM13C, GTF2H2C, BCAS1, HMGN3, MAFF, ABHD17B, NDRG1, HHATL, RASSF2, SLC12A2, RPL39, MT-ND6, SEPTIN10, TRAK2, SPOCK3, DNAJB1,
IBTK, BMI1, TAC1, ENPP2, ERMN, CARNS1, SYPL1, STXBP3, CPOX, MAP7, RCAN2, STK39, DAAM2, PIK3C2B, PLS3, TMEM144, TARS3, SCHIP1, ARRDC4, TPPP, ANKS1B, PXK, CCNI, C21orf91, ZBTB41,
LOC389765, DYNLL1, TSPYL4, CNDP1, PRNP, TJP1, LOC100505971, RNF11, SLAIN1, SOX2-OT, APOD, ATP5ME, LCOR, RELN, MARCKSL1, SELENOF, WSB2, KIF21A, GRM3, MRFAP1, CHMP5, BTBD3, SLTM, NEK7, EEF1B2,
UBA2, KIF13B, PEX5L, ANK3, SCOC, ADM, MAP4, APLP1, COX7A2, APP, RPS29, LOC728613, ANP32B, RPS13, SRSF11, UGT8, NIPSNAP3A, RPS12, GOLGA8H, CDK17, RPS27A, RGPD2, DNAJB2, DNAJC6, KIF5C,
YWHAG, S100A13, IFT80, CAPN3, ANKRD40, MTURN, CFL2, PLEKHH1, AGL, KCNJ2, WASF1, SLC6A1, SGMS1, MOG, NDUFB1, PTMA, TCEAL9, TCEAL8, HBB, TRIM2, NAP1L3, EPB41L3, WDR47, ZNF146, NICOL1,
PLEKHB1, SARAF, ANLN, NKAIN2, PTPRO, RPS23, NACA4P, SLC44A1, SEMA4D, HNRNPA3, PTP4A2, COX4I1, MICU2, MAP4K4, FIS1, NDUFA5, SERINC1, MOBP, TUBB2B, SLC38A2, PRDX5, SMIM30, KIF5B, MT-ND2, CSRP1,
VPS4B, PLP1, FMNL2, NR3C1, TP53INP2, RPL38, UBR3, TPPP3, RPL36AL, HSPA2, GSKIP, RAPGEF5, KLHL2, PAQR6, MT-CO2, FANCL, ASPA, SHTN1, CCP110, PCDH9, EFHD1, CDKN1B, RPS26, FNBP1, GLDN,
ZCCHC24, INTS13, PAQR8, ARHGAP21, GNAI1, RNF220, SELENOP, YWHAQ, PCMT1, LARP6, S100A8, MT-ATP6, RPS27, PRR18, ENOPH1, ISOC1, LOC283713, RABGGTB, AMOTL2, PPM1B, SERINC5, ST18, ZEB2, TMEM258, LINC00844,
TMEM123, NAP1L1, EMC2, PSAT1, GNG10, ATP5F1E, DHCR24, LPAR1, LAMP2, RAPGEF4, TF, DYNC1LI2, ABCA8, FAM107B, ATP1B1, UBE2Q2, PRR34-AS1, RPS25, GPR37, APOLD1, TCEAL7, DMXL1, QDPR, HERPUD1, MT-ND4,
SAMD12, PFKFB3, CYP51A1, CNP, KLK6, RAB40B, ENPP4, GPBP1, HSPA1B, DNAJA1, ATP8A1, MAL, COL4A5, GNAO1, PRKAR1A, AMER2, PLEKHA1, SOX10, TCEAL4, PPP1R14A, GMFB, SACS, HEPACAM, SNHG6, HNRNPU,
KIAA0930, FAM177A1, TMSB4X, FEZ1, ARHGAP5, MORF4L1, KIF3A, RPS5, FOXN2, DBNDD2, HSPA1A, MIGA1, C18orf32, DICER1, ARLN, ERMP1, PPP1CB, DPYSL2, TMCC3, EPS15, DIP2B, REEP3, PHACTR3, PRRG1, SALL1,
CLDN11, MICU3, CTNNA3, SLC5A11, PAIP2B, KLHL32, LBR, RPL34, TMEFF1, ARPP19
